Gene list: BRD-K24259871
Species: Homo sapiens
Database: Harmonizome dataset LINCS L1000 CMAP Chemical Perturbation Consensus Signatures
Set type: small molecule perturbation
Association: gene-small molecule associations by differential expression of gene following small molecule perturbation
Measurement: gene expression by L1000 assay

Increased expression (92):
SLC3A1 TLR4 MTARC2 LUZP4 PLSCR3 HOXC11 PLCD1 RAP1GAP2 PAFAH1B1 CDK11A SIRPB1 GULP1 VAMP2 PTGS2 GFRA4 CETN1 HABP2 AKR7A3 GRPR CD300C SPDEF HSPA1L TFAP4 C6 MAPK7
HNF1B PIK3R5 PTGIR CD3E PLAT GSTT2 MT4 TAFAZZIN RNF122 DLEC1 LIMD2 CR1 FLRT3 CEACAM3 PLA2G6 GCC2 ADAMTS1 FRMD1 C6orf15 TYMP APBB3 SERPINE2 SPMAP2 CDC42EP3 SLC7A7
ICOSLG KLF2 LDB1 APOL6 CUZD1 KRAS HMGXB3 SHBG DGKA DUS2 CORO7 SEMA7A NAA11 CD5 ABCC4 ABCD4 EDAR AQP6 HAO2 P2RY13 CRTC1 GPRIN2 DRD2 SERPINB6 ACSM3
RCVRN PPT2 AQP2 G6PC2 RDH5 GCGR MTARC1 CD4 BTNL8 CRELD2 OGDHL CAPN10 UTP6 AXIN1 FAM153A CAMKK2 FAHD2A

Decreased expression (87):
HS2ST1 WASHC4 DOCK3 PGAM1 TRMT9B CPNE1 NFKBIB UBE3C TDRD3 IL2 IL17A ENOPH1 DPY19L1P1 TNFSF15 TAB2 CYP1A1 WNT4 ALDH3A1 ABCC2 TMPRSS11E CTNNA2 CASK CYP26B1 MGAM TRIM16
NDST4 PPP1R13B EFR3A EGFL6 RHBG HACD1 SPATS2 DTNA DPAGT1 NME1 H3-3B OTUB2 DCUN1D2 CDH22 VSTM4 PMS2P4 ZMYM5 VSNL1 CALCR NKX2-2 CCDC170 PHF11 CDC42 CILK1 RFXAP
VPS13B IL13 GNAS TMEM147 PRPF39 TEAD1 PAICS COLGALT2 FABP5 POLR2J4 TRPM1 CHI3L2 BTBD8 ELP1 ARFGEF2 HOPX COG7 SLC2A5 TBC1D22B PREB NRDE2 ECM1 NR2F1 SUV39H2 TSHR
SAE1 NTF3 WFDC8 PPAT THOC2 TGFB2 ATP6V0E1 PEX13 SRD5A3 ZNF440 FABP3 BMP4
